Organism: Homo sapiens
Source: Enrichr library LINCS L1000 Chem Pert
Set type: genes differentially expressed after treatment with a drug or compound
Resource: https://clue.io/

Up-regulated or higher (177):
BAP1, PDLIM4, NOX4, ERLIN1, L1CAM, JPT2, ENSA, AKT1, ABCA4, DTNA, BIRC2, SNCA, HAVCR1, IGF1R, FOSL2, IFNW1, LOXL2, CNKSR1, CASP1, COCH, GOLGA1, HSD17B11, DHRS2, GRM5, ERG,
TLCD3A, CAPN10, ZC3H7B, GRM1, ARHGAP22, ITSN1, BEX4, LIMCH1, DPM2, CLU, MPIG6B, LDHA, SPAG7, OAT, IGSF9B, AP1S1, CALM3, MSX1, IRX4, TRAPPC3, DCAF11, ASMTL, PTN, FBXL12, ATP5F1D,
DST, LONP2, PPIL2, NUP42, IVNS1ABP, TMCC1, SYT11, ARHGAP19, AKR1B1, TG, CALU, KCNJ12, KIF5C, CAV2, NEUROG3, ASCC3, CDKN2D, ITGB3BP, DCAF10, ATP2B1, VAV3, TCP11L1, GSTA3, PLS1, IL17RC,
CD93, ARPP19, HNRNPAB, EPOR, HEMK1, NFATC3, LEPR, ISYNA1, ADIPOR1, HIC2, ADH5, WASHC3, GRN, ACSF2, HTR5A, ADSL, TMEM97, TNK2, SYNRG, ABI3BP, GNAT1, CPD, CCL25, NKAPD1, NPEPL1,
KIF15, RABL6, ALDH1L1, DTX2, SUB1, ANKMY1, CBLL1, PDGFRA, CYP2R1, INTS3, NRP2, MAP4K5, NR4A1, POU3F2, ESD, ATP11A, PRCP, CMAS, GATA1, ATXN2L, ADCYAP1, TAFAZZIN, APOE, CDC25B, HNF4G,
PAX4, GTF2F1, CLEC4A, CEP72, VWA7, ADCY2, FOXRED2, ENTREP3, CEP68, PKLR, ACTG1, PPP6R1, GRIK1, C11orf71, ANP32A, PLPBP, PKP3, LRRC14, ETV2, ITCH, OGG1, ADAM11, MTERF4, MVB12B, PTK2B,
FLJ42627, OPRPN, FERMT2, ARHGEF15, GRK6, CORO1A, ANK1, GRID2, PLCE1, SPACA9, MPC2, GTF2H3, CFH, MIA2, PTGES, CDC14A, CCDC144A, IGKC, ABI2, AKAP13, PNMA2, APMAP, APC2, TANK, RFPL2,
ITGA4, ASIC2

Down-regulated or lower (102):
ABHD2, ADAM3A, ADAM5, ANXA2, ANXA5, ARHGEF40, ASB1, ATG2B, ATG4B, ATP5F1C, ATP6V1D, AURKA, BAD, BCAR3, BMP1, C2CD2, CABIN1, CALHM2, CALM3, CANT1, CAPNS1, CAPRIN1, CASP3, CCNP, CCR4,
CD7, CD86, CDC14A, CDS1, CENPC, CMA1, COASY, CR2, CRISP3, CRK, CROCCP3, CTAG2, DAXX, DDX19A, DEGS1, DICER1, DNAJC4, DNPH1, DPP6, DPY19L2P2, EFNA4, EML3, EPHA3, EVA1B, F2R,
FAM120A, FER1L4, FGFR2, FHL1, FLNB, FOXA2, FPGT, FZD1, GABPB1, GABRE, GAD1, GART, GBP1, GFI1B, GP1BA, GRK3, GTF2H4, HDGFL3, HIF1AN, HROB, IKBKB, KDSR, KNOP1, KYAT3, LIMK2,
LINC01565, LPGAT1, LSR, LYRM1, MRPL19, MYL9, NCK2, NUP133, OXCT1, PAICS, POU2F2, PRKACA, PSMG1, QTMAN, RPL39L, RRS1, RXYLT1, STAT5B, TAF1, TFDP1, TIMM17B, TMEM242, TNFRSF4, TRIB1, UBE3B,
UBE3C, ZC2HC1C

Gene list: CPC012 PC3 24H-BRD-K08307026-10.0
